Gene list: dequalinium chloride-2631
Species: Homo sapiens
Database: Harmonizome dataset CMAP Signatures of Differentially Expressed Genes for Small Molecules
Set type: small molecule perturbation
Association: gene-small molecule associations by differential expression of gene following small molecule perturbation
Measurement: gene expression by microarray

Increased expression (98):
CEACAM5, TBX6, PCM1, BAZ1B, SLC11A1, RUSC2, ARHGAP25, MUC3B, OCA2, DLX2, SLC25A30, INHBE, TFEB, PCDH17, ALCAM, CAMK2A, SLC7A11, PRG2, WDR59, GLP1R, VPS33A, OVOL2, SLC1A4, MTCP1, SIK3,
GAD1, VEGFA, IRS2, BBC3, MED6, BTF3P11, DVL3, OR2B6, HOXD1, PTGIS, PREX2, RBM19, DDIT3, SIX6, RHEB, ARHGAP26, EFR3B, OLFML2B, MAP3K9, ZNF589, RUNX1, PIP5K1A, SLC67A1-AS, FXR2, DST,
PTAFR, UPK3B, GUCY2D, PPP1R15A, WSB1, SPTAN1, SLC7A1, GLG1, IL1R2, PPARG, DDIT4, PTPRS, IGHG1, DDX51, HDAC5, RABGAP1, ETV4, HMOX1, TUBG2, PCDH12, ALDOB, TP53I11, KCNS1, KIF25-AS1, RALGPS2,
MARK4, HOXC8, AIF1, SLC17A2, ISG20, RTN2, LDHB, LSM4, MAFF, CHAC1, JADE2, PDE9A, RBFA, CORO7, TAFAZZIN, CNPPD1, CYP2D6, MYEF2, SEMA3G, FGF20, PMS2P2, NUPR1, GFI1

Decreased expression (100):
- ABCA11P (ATP binding cassette subfamily A member 11, pseudogene)
- ABCA5 (ATP binding cassette subfamily A member 5)
- ABCC4 (ATP binding cassette subfamily C member 4 (PEL blood group))
- ADGRA3 (adhesion G protein-coupled receptor A3)
- ANKRD40 (ankyrin repeat domain 40)
- ASB6 (ankyrin repeat and SOCS box containing 6)
- ASB9 (ankyrin repeat and SOCS box containing 9)
- ASH1L (ASH1 like histone lysine methyltransferase)
- ATAD3A (ATPase family AAA domain containing 3A)
- BBS10 (Bardet-Biedl syndrome 10)
- BRINP3 (BMP/retinoic acid inducible neural specific 3)
- BTD (biotinidase)
- C1orf115 (chromosome 1 open reading frame 115)
- C21orf91 (chromosome 21 open reading frame 91)
- C22orf46P (chromosome 22 open reading frame 46, pseudogene)
- C5AR2 (complement C5a receptor 2)
- CCDC88C (coiled-coil and HOOK domain protein 88C)
- CCDC9 (coiled-coil domain containing 9)
- CCNJ (cyclin J)
- CD79B (CD79b molecule)
- CENPQ (centromere protein Q)
- CLDND1 (claudin domain containing 1)
- CLSPN (claspin)
- CYP26A1 (cytochrome P450 family 26 subfamily A member 1)
- DDX31 (DEAD-box helicase 31)
- DNAJC3 (DnaJ heat shock protein family (Hsp40) member C3)
- EFHD2 (EF-hand domain family member D2)
- EGLN3 (egl-9 family hypoxia inducible factor 3)
- EMSY (EMSY transcriptional repressor, BRCA2 interacting)
- ENTPD7 (ectonucleoside triphosphate diphosphohydrolase 7)
- ERCC4 (ERCC excision repair 4, endonuclease catalytic subunit)
- ETAA1 (ETAA1 activator of ATR kinase)
- EXOC5 (exocyst complex component 5)
- FKBP5 (FKBP prolyl isomerase 5)
- FLRT3 (fibronectin leucine rich transmembrane protein 3)
- FMO4 (flavin containing dimethylaniline monoxygenase 4)
- FYCO1 (FYVE and coiled-coil domain autophagy adaptor 1)
- GABPB1-IT1 (GABPB1 intronic transcript)
- GATC (glutamyl-tRNA amidotransferase subunit C)
- GNA13 (G protein subunit alpha 13)
- HLA-J (major histocompatibility complex, class I, J (pseudogene))
- HSPA2 (heat shock protein family A (Hsp70) member 2)
- IFT81 (intraflagellar transport 81)
- IMP3 (IMP U3 small nucleolar ribonucleoprotein 3)
- LAMA3 (laminin subunit alpha 3)
- LIN7A (lin-7 cell polarity scaffold A)
- LOC100287590
- LRRC8E (leucine rich repeat containing 8 VRAC subunit E)
- MAGEH1 (MAGE family member H1)
- MAP3K14 (mitogen-activated protein kinase kinase kinase 14)
- MAP3K2 (mitogen-activated protein kinase kinase kinase 2)
- MAST3 (microtubule associated serine/threonine kinase 3)
- MCM10 (minichromosome maintenance 10 replication initiation factor)
- MSMB (microseminoprotein beta)
- MTERF1 (mitochondrial transcription termination factor 1)
- MTNAP1 (mitochondrial nucleoid associated protein 1)
- NAT9 (N-acetyltransferase 9)
- NUP42 (nucleoporin 42)
- ODF2 (outer dense fiber of sperm tails 2)
- OR7E47P (olfactory receptor family 7 subfamily E member 47 pseudogene)
- PIGH (phosphatidylinositol glycan anchor biosynthesis class H)
- PISD (phosphatidylserine decarboxylase)
- PMP22 (peripheral myelin protein 22)
- PODXL2 (podocalyxin like 2)
- PPT2 (palmitoyl-protein thioesterase 2)
- PRICKLE3 (prickle planar cell polarity protein 3)
- PUS7L (pseudouridine synthase 7 like)
- RAB11FIP5 (RAB11 family interacting protein 5)
- RAB23 (RAB23, member RAS oncogene family)
- RGS19 (regulator of G protein signaling 19)
- RIBC2 (RIB43A domain with coiled-coils 2)
- RPUSD2 (RNA pseudouridine synthase domain containing 2)
- S100A4 (S100 calcium binding protein A4)
- SCD5 (stearoyl-CoA desaturase 5)
- SCYL2 (SCY1 like pseudokinase 2)
- SETMAR (SET and mariner transposase domain methyltransferase)
- SFT2D2 (SFT2 domain containing 2)
- SGK1 (serum/glucocorticoid regulated kinase 1)
- SLC9A1 (solute carrier family 9 member A1)
- SNAPC2 (small nuclear RNA activating complex polypeptide 2)
- SNIP1 (Smad nuclear interacting protein 1)
- STIMATE (STIM activating enhancer)
- STK16 (serine/threonine kinase 16)
- TAF15 (TATA-box binding protein associated factor 15)
- TBCC (tubulin folding cofactor C)
- TEAD3 (TEA domain transcription factor 3)
- THOP1 (thimet oligopeptidase 1)
- TMPRSS3 (transmembrane serine protease 3)
- TSEN2 (tRNA splicing endonuclease subunit 2)
- TTC23 (tetratricopeptide repeat domain 23)
- USP18 (ubiquitin specific peptidase 18)
- USP20 (ubiquitin specific peptidase 20)
- VWA1 (von Willebrand factor A domain containing 1)
- XAB2 (XPA binding protein 2)
- XRCC3 (X-ray repair cross complementing 3)
- ZCCHC2 (zinc finger CCHC-type containing 2)
- ZNF446 (zinc finger protein 446)
- ZNF562 (zinc finger protein 562)
- ZNF573 (zinc finger protein 573)
- ZNHIT2 (zinc finger HIT-type containing 2)
